Set: LY-294002-6935
Species: Homo sapiens
Database: Harmonizome dataset CMAP Signatures of Differentially Expressed Genes for Small Molecules
Set type: small molecule perturbation
Association: gene-small molecule associations by differential expression of gene following small molecule perturbation
Measurement: gene expression by microarray

Increased expression (100):
MYL6, LPAR4, SOX10, MRM1, KAZALD1, MARK4, IRF9, DCTN1, FZR1, WNT1, LIMS2, HYI, CHMP6, FAM149A, ZNF510, SCNN1A, LOXL3, SLC20A2, RAD51B, ARIH2, WDR62, OR7E47P, GFER, TRIM66, RER1,
CDC42EP3, RGS3, ALDOAP2, SLC6A8, GAD1, BTRC, LCP1, FHL1, SPOCK1, SSX3, PTGER3, CYSLTR1, AP2A2, TIMELESS, CGA, SEMA6A, NT5E, CXCR2, FUT6, DENND3, RPGR, ATOSB, HOXA4, IFIT1, UNC5C,
CD28, AK1, CYLD, ABCF2, PDE4DIP, SLC2A1, FCGR2C, FRZB, SGSM2, EXTL3, BLZF1, UNC5B, S100A4, CCNG2, GADD45B, RIGI, IRAG2, FUT4, HMGN5, MIIP, GALNT3, SPTAN1, TNFAIP3, ZNF770, FGFR2,
DRD2, HOXC8, PLD2, KIR2DS1, MRPS12, FEZ1, HOXC10, CWC25, EMID1, ZXDB, PRDX2, MPP2, LOC399491, DUSP10, NEBL, SMC5, DNAJB9, FAM169A, IFI6, YLPM1, GLB1L2, U2SURP, LIME1, C22orf46P, ASPHD1

Decreased expression (99):
MAPKBP1, VASH2, ZCWPW1, CCDC88C, TPRA1, NKAPD1, PCOLCE2, ZMYM3, RBM41, FPGS, ANKZF1, CASP3, IL4R, METTL4, SPATA7, XKR8, ASB7, VGF, DNAL4, MBOAT2, MMP9, HP1BP3, SFXN3, MAP9, LRRC20,
TMEM39B, RIPK1, RWDD2A, BRIP1, SLC9A2, H3C2, GLCE, EDC3, DDIT3, SPAG7, LGALS3BP, EDC4, IRX4, BBS10, PXMP4, ZNF324, RGS17, SNORA21, BMP4, BORA, CHMP7, LINS1, CDKL3, EXOC5, C10orf88,
CCS, SCN1B, QTRT1, GPRASP3, BATF, BDH2, ZNF813, NALF2, IKZF5, MUL1, TTC17, CCDC91, TMEM184B, NOTCH1, UBE2L6, RAPGEFL1, RAB17, CAPN5, C12orf43, PODXL2, OGFRL1, LOC642236, EHHADH, CEMIP2, NPY5R,
CHPF, TMEM165, CILK1, PEX26, KPTN, HIVEP1, PCSK7, GRWD1, CIAO3, PILRB, NRGN, IER3IP1, FLT4, AEN, COCH, H2AC14, MPI, ZNF675, STAG3L1, IGFBP6, MAST3, TNS2, DTX4, IFT56
